GFI1B KO MOUSE GSE20655 CREEDSID GENE 3013 DOWN
Mus musculus (genes given as human orthologs), ChEA3 benchmark signatures

Content: genes that go down after a single transcription factor is knocked out, knocked down or overexpressed (GEO study)

Genes (231):
HEMGN, CCNB1, LTB, BEX2, TSPO2, SNORD58B, PIP4K2C, ARSB, TENT5A, DESI1, B9D2, KEL, RASSF2, PRSS35, ELANE, SNORA74A, NRP1, CDCA3, MIRLET7D, SLC38A5, CCDC149, SLC25A21, SKA3, MC5R, ISG20L2,
IMMP2L, SLC16A10, SATB1, SNORA24, PLA2G12A, BCDIN3D, SNORD103C, CBY1, ADSS1, PINX1, SLCO3A1, CPOX, CAMP, PUS10, TAF12, MYO1D, IL18RAP, RHD, FBP1, TFRC, ANXA3, PMCH, ACOT9, LCLAT1, MND1,
SPHK1, NXPE2, PCGF1, TSTD2, GOT1, NCAM2, IFIT1, CCDC125, CLEC12A, ARMCX1, KYNU, UTY, ELL2, MT2A, BGLAP, ALAS2, MS4A3, SNORA2C, FOXA3, DKKL1, DHCR24, SPTA1, RHAG, LCN2, SLA2,
WFDC2, DDX3Y, FABP7, AQP9, ALAD, IGF2BP2, TSPAN8, FLT3, ENKUR, POFUT4, ARRB1, VPS37C, ADGRG7, DCN, ABCD2, TSPO, TSPAN5, SNORD49B, SLC35F2, ZNF18, ALG14, MRPL54, SPACA1, CD74, RARRES1,
AHSP, ACER3, DNTT, TTC8, SLC11A2, TAF5L, PGLYRP1, GYPA, CD36, AQP11, TACSTD2, PGLYRP2, MIR186, SNORA69, IPCEF1, SPARC, POC1A, TRIM10, P2RY10, MC2R, CAMSAP2, TESPA1, DBF4, CTSE, CCNC,
MIR103A2, KCNIP3, RUMY1, SNORA7A, NUDT9, KLHL12, ETV3, GJB3, ATP1B1, FAM171B, SNORD1B, MCEMP1, BLVRB, RNU12, CENPW, PRTN3, ITGB5, SPIRE1, SLC4A1, MIR409, PKHD1L1, ABCB4, ST8SIA4, OTULINL, DDIAS,
SNORD118, MTX2, LHPP, ATP1B2, ASPN, RSAD2, NAT1, BTNL10P, TMEM14C, STOM, COL1A1, IRF8, CNN3, CD2, KDM5D, TUBG1, CFH, FAM169A, DOK1, ADD2, CENPA, COL1A2, PYHIN1, TNFSF10, GLIPR2,
IL36R, CRCP, HAAO, IL1R1, EEF1E1, ISG20, HINT3, MYL11, SNORA52, PSMC3IP, PSTPIP1, CSGALNACT2, PTGES3L, ZFP30, OLFM4, SGMS2, NQO1, BLOC1S3, H19, IGKJ1, AOAH, UBLCP1, TLCD4, AK4, CD48,
TRIM13, RPS13, HEBP1, CCNE1, CTSG, SNORD68, KMO, TM2D2, LONRF3, GRIA3, APOOL, C1QTNF12, CCL3, ZRSR2P1, LHCGR, DHRS11, ISCU, PCP4L1, MIR15A, PADI2, TRDMT1, SIGMAR1, GEN1, CD244, TSTD3P,
NR1I3, SNORA73B, PPP1R18, LY86, ERMAP, GNA15
